CA-70-EK39_1uM
Homo sapiens, Harmonizome dataset NIBR DRUG-seq U2OS MoA Box Gene Expression Profiles

Dose=1uM, 4-(4-(5,5-Dimethyl-4,5-dihydrothiazol-2-yl)piperazin-1-yl)-6-(2,2,2-trifluoroethyl)thieno[2,3-d]pyrimidine, Inhibitor of MEN1 (Menin);MEN1 inhibitor targeting MEN1 (Novartis, 72201086)

Link: https://pubchem.ncbi.nlm.nih.gov/compound/72201086
Set type: drug perturbation
Association: gene-drug perturbation associations by differential expression of gene following drug perturbation
Measurement: gene expression by RNA-seq

Decreased expression (1):
- C8orf88 (chromosome 8 open reading frame 88)
